# LJP006 SKBR3 24H-AT-7519-0.37

Organism: Homo sapiens
Source: Enrichr library LINCS L1000 Chem Pert
Set type: genes differentially expressed after treatment with a drug or compound
Resource: https://clue.io/

Up-regulated or higher (167):
A2M, ABAT, ABCF3, ADGRA3, AGT, AHNAK2, AKAP8, ALDH5A1, ALDH6A1, AMFR, ANO1, APLP2, APOA2, APOB, ARG1, ARPP19, ASAH1, ASPN, ATF3, BMP2, CCL20, CCN2, CD48, CDC42, CEACAM8,
CELF2, CHAC1, CHERP, CHI3L1, CLP1, CNN3, CPE, CST3, CSTA, CTSG, CTTN, CXCL1, CXCL8, CYP1A1, CYP2J2, CYP4B1, DDX42, DEFA4, DLG1, DPT, EGR1, ELANE, ELN, EMP3, ENPP2,
ENPP4, ERBB4, FABP4, FABP5, FAM171A1, FASTKD5, FHL1, FHL2, FIS1, FOS, FOXC1, FOXO1, FUCA1, GLUL, GNG7, GOLGA4, GPC3, GPNMB, GPX3, GSTT1, GTPBP4, H1-2, H2BC5, H2BC8, HLA-B,
HLA-DQA1, HLF, HMOX1, ID3, IFI27, IFI6, IFIT1, IFITM1, IGFBP2, IGFBP7, IRX5, ITM2A, ITM2C, KLHL24, LAMC1, LAPTM4B, LGMN, LMO4, LPL, LYN, MAOA, MAOB, MARCHF6, MATN2, MBP,
METRN, MFAP5, MICB, MMP9, MS4A3, MSX1, MT1E, MT1X, MXI1, MXRA5, NDUFA1, NKTR, NOLC1, NPIPB3, NR1D2, NRIP1, NTRK2, NXN, PDZD8, PEG3, PLAGL1, PLEKHB1, PLP1, PRDX2, PRKCB,
PSTPIP2, PTPRC, QPCT, RAP2C, RBM25, RHOA, RNASE4, RPIA, RPL37A, S100A1, SCD, SCG5, SDC2, SEPTIN6, SERPINA1, SERPINF1, SKP1, SLC39A4, SLC39A6, SLC6A14, SMAD7, SNHG32, SPRY2, STAM, STC2,
STK39, SYBU, TENT5A, TERF2IP, TF, TIMP3, TIPARP, TOPORS, TRIO, TSPAN7, TUSC3, UBE2C, VAT1, ZBTB10, ZBTB20, ZC3H15, ZNF91

Down-regulated or lower (90):
- ADAM10 (ADAM metallopeptidase domain 10)
- ADGRG2 (adhesion G protein-coupled receptor G2)
- AGTR1 (angiotensin II receptor type 1)
- AKR1B10 (aldo-keto reductase family 1 member B10)
- AQP3 (aquaporin 3 (Gill blood group))
- ASCC3 (activating signal cointegrator 1 complex subunit 3)
- ATP2A3 (ATPase sarcoplasmic/endoplasmic reticulum Ca2+ transporting 3)
- BASP1 (brain abundant membrane attached signal protein 1)
- BGN (biglycan)
- BLMH (bleomycin hydrolase)
- C2CD5 (C2 calcium dependent domain containing 5)
- CASC3 (CASC3 exon junction complex subunit)
- CAST (calpastatin)
- CCND1 (cyclin D1)
- CDC25B (cell division cycle 25B)
- CENPU (centromere protein U)
- CEP15 (centrosomal protein 15)
- CHST1 (carbohydrate sulfotransferase 1)
- CLCN3 (Cl-/H+ antiporter 3)
- CMAHP (cytidine monophospho-N-acetylneuraminic acid hydroxylase, pseudogene)
- DOCK10 (dedicator of cytokinesis 10)
- ELOVL6 (ELOVL fatty acid elongase 6)
- F13A1 (coagulation factor XIII A chain)
- FXYD3 (FXYD domain containing ion transport regulator 3)
- GALNT10 (polypeptide N-acetylgalactosaminyltransferase 10)
- GALNT7 (polypeptide N-acetylgalactosaminyltransferase 7)
- GAS1 (growth arrest specific 1)
- GTF2A2 (general transcription factor IIA subunit 2)
- HOXC6 (homeobox C6)
- HSPA1A (heat shock protein family A (Hsp70) member 1A)
- HSPA8 (heat shock protein family A (Hsp70) member 8)
- HSPH1 (heat shock protein family H (Hsp110) member 1)
- IFI16 (interferon gamma inducible protein 16)
- INHBB (inhibin subunit beta B)
- KLF4 (KLF transcription factor 4)
- KRT18 (keratin 18)
- KRT4 (keratin 4)
- KRT7 (keratin 7)
- KRT81 (keratin 81)
- LXN (latexin)
- MAP7 (microtubule associated protein 7)
- MARCKS (myristoylated alanine rich protein kinase C substrate)
- MCAM (melanoma cell adhesion molecule)
- MED24 (mediator complex subunit 24)
- MELK (maternal embryonic leucine zipper kinase)
- MKNK2 (MAPK interacting serine/threonine kinase 2)
- MSH2 (mutS homolog 2)
- MSL1 (MSL complex subunit 1)
- NNMT (nicotinamide N-methyltransferase)
- OPN3 (opsin 3)
- PCNA (proliferating cell nuclear antigen)
- PDLIM5 (PDZ and LIM domain 5)
- PHTF2 (putative homeodomain transcription factor 2)
- PLXNB2 (plexin B2)
- POLE2 (DNA polymerase epsilon 2, accessory subunit)
- POP4 (POP4 ribonuclease P/MRP subunit)
- PPFIBP1 (PPFIB scaffold protein 1)
- PSMG1 (proteasome assembly chaperone 1)
- RALB (RAS like proto-oncogene B)
- RARRES1 (retinoic acid receptor responder 1)
- RECQL (RecQ like helicase)
- REXO2 (RNA exonuclease 2)
- RIN2 (Ras and Rab interactor 2)
- RRM2 (ribonucleotide reductase regulatory subunit M2)
- S100A7 (S100 calcium binding protein A7)
- SERPINE1 (serpin family E member 1)
- SLC16A3 (solute carrier family 16 member 3)
- SMC4 (structural maintenance of chromosomes 4)
- SMCO4 (single-pass membrane protein with coiled-coil domains 4)
- SOCS1 (suppressor of cytokine signaling 1)
- ST7 (suppression of tumorigenicity 7)
- TDO2 (tryptophan 2,3-dioxygenase)
- TFDP1 (transcription factor Dp-1)
- TFRC (transferrin receptor)
- TIMM9 (translocase of inner mitochondrial membrane 9)
- TLE1 (TLE family member 1, transcriptional corepressor)
- TMEM165 (transmembrane protein 165)
- TMEM176A (transmembrane protein 176A)
- TMEM176B (transmembrane protein 176B)
- TNFSF4 (TNF superfamily member 4)
- TOP2A (DNA topoisomerase II alpha)
- UBE3C (ubiquitin protein ligase E3C)
- VOPP1 (VOPP1 WW domain binding protein)
- VPS28 (VPS28 subunit of ESCRT-I)
- WASHC4 (WASH complex subunit 4)
- WNT5A (Wnt family member 5A)
- XBP1 (X-box binding protein 1)
- ZMIZ1 (zinc finger MIZ-type containing 1)
- ZNF185 (zinc finger protein 185 with LIM domain)
- ZWINT (ZW10 interacting kinetochore protein)
